Gene list: GSE169356 2 V 1 IVERMECTIN HUMAN
Species: Homo sapiens
Database: Enrichr library RummaGEO DrugPerturbations 2025
Study: GSE169356
Set type: genes differentially expressed after treatment with a drug or compound
Resource: https://rummageo.com/

Up-regulated or higher (322):
ACBD3, ADAM17, ADAR, ADAT1, ADGRB3, ADGRL2, ADSS1, AFDN, AFF3, AGPAT5, AHCYL1, AHCYL2, AKIRIN2, ALDH1L2, ALDH3A2, ALPK1, ANKRD33, ANO6, AP2A1, API5, ARHGAP19, ARL4A, ARPC2, ARPC5, ASL,
ATF3, ATF6, ATOSB, ATP6V1B2, ATP8B2, ATP9A, ATRN, ATXN1, B3GALNT2, BAG1, BAZ1B, BBC3, BCOR, BEND6, BLTP3A, BMAL1, BMF, C17orf107, CA10, CALHM2, CAMK2D, CANX, CCND1, CDC42SE1, CDK13,
CDKN1B, CDYL, CEP15, CHST15, CLDN7, CLIP1, CMTM4, CNOT1, CNTN4, COPA, COPB2, CREB3L2, CRKL, CRYL1, CT45A10, CTAG2, CTNNA1, CTNNB1, CUX1, DAZAP2, DCTN2, DLX1, DNAJB9, DNAJC22, DNAJC6,
DNAL1, DSTYK, DUSP6, DYNC1H1, EDIL3, EEIG1, EFR3A, ELAPOR2, EML2, ENPEP, ENTPD4, EPRS1, ERLEC1, ESRP1, ESYT1, ESYT2, EXOC2, EXOC4, FAM110B, FAM20B, FBXO42, FEZF1, FGF13, FIBIN, FKBP5,
FLCN, FLII, FUBP3, FXYD3, FYTTD1, FZD1, FZD8, GALNT10, GAPVD1, GATAD2A, GBE1, GCC1, GCLC, GGACT, GHITM, GIGYF2, GKN1, GNAI3, GOLT1A, GPATCH2L, GPR107, GPX7, GSTO2, GTF3C3, GTF3C4,
HBP1, HMGCS1, HMOX1, HOOK2, HSD17B11, HSPA9, ID2, ID4, IGFBP3, INTS6, IRF6, IRS2, ITFG1, IVNS1ABP, JMJD1C, JOSD1, KAZALD1, KCMF1, KDELR2, KDM1B, KDM5A, KDM5B, KDM7A, KLF3, KLF4,
KLF7, KPNA6, LAMC1, LAMP1, LMBR1, LMBRD1, LMNA, LONRF2, LRATD1, LRFN5, LRIG3, LRRC1, LRRC59, LRRC8A, MAGEA4, MAN1A1, MAN2A1, MAP1B, MAP1LC3B, MAP3K7, MAP4, MAP7, MARK1, MATN2, MBD4,
MDK, MED13L, METAP2, MKRN1, MMGT1, MOCOS, MTCL3, MUSK, MVP, NBR1, NEBL, NEK11, NIBAN1, NKX2-5, NMNAT2, NSD3, NXPH1, OTUD7B, PARD3, PARP4, PATL1, PCDHA12, PCDHB6, PCGF1, PCLO,
PDE4DIP, PDPR, PGCKA1, PHC3, PHYHIPL, PIM3, PINK1, PLEKHB2, PMEPA1, POGK, PPARA, PRPF38B, PRR14L, PRSS16, PRSS23, PRSS41, PTPRB, QKI, RAB1A, RALA, RALGAPB, RANBP9, RARS2, RCC2, RELN,
REPS1, RHOA, RHOU, RNASE1, RNASEH2A, RNF103-CHMP3, RNF144B, RNF145, RNF19B, RPS6KC1, RRAGC, RRAGD, SANBR, SATB2, SCD, SDCBP2, SEC23B, SEC24D, SELENOM, SEMA6A, SEPHS2, SERINC1, SERTAD2, SETD7, SETX,
SFTPA2, SH3BGRL, SH3BP4, SH3GLB1, SIPA1L2, SKAP2, SLAIN1, SLC17A5, SLC1A4, SLC30A1, SMAD1, SMARCC1, SMU1, SMURF1, SNAP91, SNX9, SOD2, SORT1, SOS1, SOX21, SPAG9, SPRING1, SRGAP2B, SRXN1, SSBP2,
STRN, STX3, SUDS3, TACC1, TASOR, TBC1D20, TBC1D8, TBX18, TBX3, TGIF1, THBS1, TM9SF2, TMEM200A, TNFRSF10B, TNKS, TNPO3, TOP2B, TPM3, TPM4, TRIM56, TUBB, TULP3, TULP4, TUSC3, TXNDC5,
TXNRD1, UBE2H, UBE2J1, UBR2, UBXN7, UGCG, UGDH, UGP2, UNC119B, UNC13B, UQCC1, USP48, VPS41, VSTM2A, WASF2, WDFY2, WDFY3, WIPI2, XCL1, XPO5, XPO7, ZFP36L1

Down-regulated or lower (1014):
POLE4, PDSS1, RPUSD1, PNLIPRP3, S100A9, SLC37A2, MRPL23, MORN4, SDR39U1, CZIB, SPC24, GCNT1, COA4, ZNF195, FGF21, MPHOSPH6, PDS5B, DHRS7, H2AC19, PNMA6A, MRPL40, MXRA8, NME2, RETREG1, H3C7,
SH3TC1, EFCC1, GSTO1, PCBD2, EMB, LPAR3, TMEM218, ZNF879, SCAND1, RPL22L1, CGREF1, H2BC15, POU2AF2, MARCKSL1, ANKH, PROC, GNB4, CDK5RAP1, HNRNPA3, NOP56, SLC60A1, AGAP9, PMEL, ZNF343, ITGA10,
NPR2, JCAD, ATOX1, LMF1, TMEM97, CACNA1H, TBX1, TLE3, VIPR1, SMKR1, HEATR3, ASS1, ZNF133, GAGE12G, B3GAT3, FAM43A, C17orf75, CDK11A, GDPD1, UBL4A, TIMM8B, SLC22A3, PLAAT4, RPS6KA2, C20orf96,
SLC4A3, GM2A, UPK3A, PRR7, PYROXD2, ABCD1, IP6K2, HNRNPA1, NEIL2, ALDH1B1, ZNF511, NSMCE1, PDK3, TRIP10, ABCC8, MZT2B, RILPL2, LTBP3, ACSL3, TCTN1, FA2H, PTRH2, HINT2, PSMD14, MRPS25,
RHOV, DDX11, ATP5MC2, FADS2, TMEM163, RACK1, APBB3, KCNAB2, CHST10, TIMM50, GSTM3, STEAP3, MOGAT2, PABPN1, METTL25, TSPY10, NUTF2, ALOX15, LAD1, B9D1, BPHL, TP53, MRPL16, IGF1R, MAGEC2,
ECI2, ATP5MC3, H2AC6, SFPQ, BAMBI, HSF4, CMIP, RLN1, SMARCD3, CDIP1, MAGEF1, CAB39L, TKFC, RPL14, COQ10A, SERPINB6, IRF2BPL, SOCS2, PPIF, AJUBA, MMAB, HSPA1L, ABHD14B, TMT1A, JAG1,
NUDT14, PMAIP1, TSPAN33, ACP3, ITGA6, CCDC88B, TTC7B, CCDC88C, PRXL2B, MRPL17, CCDC85B, B3GALT6, RBMX, TRERF1, INPP5B, SPPL2A, RNASET2, SCRN3, CLDN3, NRP1, TOMM34, NDN, ZG16B, ASAH1, POGLUT1,
SSX2IP, HOXB13, DEF6, TK1, GPR78, PAM16, HGD, ABCC6, BCAM, ALDH3B2, TLCD1, TFPI, MIMS2, KDM6A, ULBP1, SLC25A12, SORL1, TXNL4A, LRFN1, ARHGAP27, CPNE3, RPL36A, NDUFC2, MICU3, ARG2,
WASHC3, MTA1, WNK2, TMEFF2, VSIG2, TNFSF10, DEAF1, CLCN2, MBOAT2, OLA1, UAP1, CKB, C19orf18, MYH6, FMC1-LUC7L2, ZNF32, JAG2, RANBP1, TSPY9, RNF208, FBXO2, EXTL2, SUMF1, RPS15, ENY2,
OXLD1, GSTT2B, METTL26, SERF1A, TXNRD2, COL6A2, GATD3, HAGH, RCN1, C1orf116, ENO1, ACY1, ZNF202, WDR90, ZNF587B, NIFK, TMX2, AARSD1, C3orf18, SMDT1, CAPN13, ARHGEF17, ZNF300, UBP1, PODXL2,
ARL6IP5, TNNI1, TEDC1, BIN1, NDUFA2, PRKACB, MRPL58, ARHGEF26, FOXD4, TMPRSS11E, DDC, CDK18, SEPTIN6, JMJD8, NREP, TRMT112, ATP2C2, C1orf53, ENO3, OAF, TESC, TXNDC15, MCCC2, BCL11B, GOLM1,
MMD, RBX1, ELP6, PCMTD2, RPL7A, UBE2L6, ZMIZ1, RPL36AL, HOMER2, B4GALNT4, BARD1, KLKB1, TMEM185B, PHYH, SSB, FAM174C, BSCL2, PLCB4, ALG14, GOLGA6L4, PRMT7, CCNH, RPL23A, EEPD1, MTARC1,
ZNF605, SDR9C7, CAMK1, COX6A1, DUSP14, BBLN, SLC25A33, DRC3, SNCG, WDR89, POLK, SLC25A10, ATXN7L2, ZBTB18, GPX1, LIME1, MAGEA10, ARHGAP6, KIF20A, LDHA, KLHL23, LPO, LPIN1, CTSV, CNPY2,
STK39, ACAP3, HMBS, TRIM68, COL6A1, SLC9A7, MYL5, GSC, SLC43A2, SELENBP1, TFAM, SS18L1, GRPEL1, GALP, TUBA4A, ANKRD44, ZNF84, STK32C, VWA1, SLC35E2B, TSC22D3, STON2, RDH11, TMEM219, ADI1,
MATCAP1, CENATAC, SMCO4, SLC45A3, MGMT, ERH, CCDC125, MRPS26, SLC39A4, FLYWCH2, ZNF239, LRRC75A, ARHGAP28, SLC35F2, SLC46A1, HARS1, FBLN2, FAIM, NME1, HLA-A, LAMA4, APH1B, RAPGEFL1, UBE2N, ATOSA,
GATA2, RABEPK, RYR2, LTB4R, EHF, GABBR1, AVIL, H2BC21, DGKB, TAF10, RBM6, MPDU1, TTC6, ANAPC5, ZIM2, HDAC7, EEF1D, RNFT2, MRPL36, TRIM25, LUC7L, RGS14, CARNS1, UGT2B28, MACIR,
USP9Y, ABCD4, TMEM44, BNIP3, KRI1, DOCK1, SRSF4, RBM24, MTARC2, NHP2, PLEKHB1, SLC30A4, BANF1, GUCY1A1, RPL26L1, CDK2AP1, SPDL1, GAGE12F, JPT2, RPL29, PDE7A, MAP3K8, RNASEH2C, ZNF354B, GLUL,
REEP6, SAC3D1, NOD2, NAPRT, RAI1, CTNNBIP1, FOXA1, VANGL2, SMIM45, RPSA, TMEM134, AADAT, HSPB1, ABHD3, HS3ST1, NCBP2, ST20-MTHFS, PITX1, MRPL38, ATP2B4, BOP1, LRRN1, TLE6, RAN, TTPAL,
LIN7A, FXN, SLC8B1, CBFA2T2, COBL, UQCC2, CCDC110, NUDT9, KIF22, DSC3, IMP4, IFT25, JDP2, NUDC, SLC25A16, NABP1, EVL, NAA38, FAM86B1, GOLGA8B, MLST8, DNAJC4, B4GAT1, CFAP68, COQ8A,
ECHS1, BCCIP, PRDX5, BEX3, SNRPF, JAKMIP3, SDHD, CDK1, TOP1, ACOT11, NAAA, TSPAN6, CERS4, TGIF2, FBXL17, CWC15, HEXIM1, HLA-DMA, FAM120C, MZT2A, ACSL1, SNRNP25, SPTBN5, TMEM138, EPPK1,
KLK4, SDC4, NCAM2, MKNK1, GCNT2, RAB25, ACACA, LTF, KRT18, SBSN, SLC36A4, DCXR, GPR176, LLGL1, VDAC1, MAP3K13, C1QTNF3, FAM13A, UQCRH, TRAK1, POLR2I, CNFN, HPR, ZNF692, MTCL1,
GSTZ1, SMIM7, GARIN1B, PCBD1, C1D, VDR, NDUFB4, ABAT, TUBGCP5, TMEM69, FKBP11, LSM2, EGF, PELI2, FAM171A1, CUEDC1, ARRB1, MYO6, STEAP1, MRPL24, CFAP69, ST6GALNAC1, MFSD2A, EIF4EBP3, AHCY,
ZNF189, GLYATL1, HECTD2, AFMID, DTNB, PPP1R14C, SLC43A1, DEFB132, NCAPH, PCSK6, CLSTN1, MRPL10, GVQW3, SOAT1, TNRC6A, ULK3, ARV1, AGAP6, MTX2, ADAM11, RASSF3, SEC14L3, PRKAR1B, ZNF26, RAMP1,
ZMYND8, KAT2A, TEX2, CYB5D2, CDRT4, GTF2E1, SHMT1, MMP16, ZNF532, KLF13, NUP93, CDH26, PCDHB5, NDUFS5, PRKD1, KCNU1, SULT1A1, UGT2B15, TACC3, MB, PNLDC1, AURKAIP1, PARP11, IFITM3, E2F1,
LRRC8D, SREK1, TMPRSS2, NHERF2, TTC8, KCNMA1, TTYH2, SELENOO, SNRPN, PRUNE2, RALYL, FAM161B, AAMDC, PRAC1, CAMKK1, METTL5, AGK, SNRPD2, CREG1, TMEM88, ZNF358, RPLP2, AZGP1, UQCRQ, NAIP,
PTTG1, IDH2, POLR3K, SIRT3, MYC, OXCT1, H2BC5, MYH10, DHCR24, PARP10, SRSF6, PXDN, PLPP1, CCDC57, SNU13, NDUFAF8, RPS15A, TPM1, TRNT1, MCF2L, C11orf71, ZKSCAN2, GGCT, DGCR6L, CLEC2D,
IL17RB, ADD3, STC2, PARK7, THNSL2, H2BC17, FYRD1, SLC6A11, THAP3, ZNF362, H1-2, TMEM184A, ADGRG6, RBBP8NL, NEFL, PEBP1, TMPRSS4, SLC24A3, AGXT, TMEM33, SLC16A9, TMEM144, GRB10, FOLH1, ATP1B1,
COL18A1, ATP6V0E2, PTPRS, NUDT12, CCDC69, ZBTB48, PHYKPL, TRMU, DEGS1, DBI, ROBO3, TOX4, GPR161, UBL5, TJP1, FBF1, SARS2, DDX55, PHF12, MESP1, PSPC1, OAZ1, CCDC9B, FAM111A, ABCC4,
SORD, RPS19BP1, STEAP2, TANC1, ADISSP, UGT2B17, GLB1L2, CCAR1, ASPH, SKA2, CYB5A, TCIRG1, ATP5MC1, RPS28, NT5M, SFT2D1, ARHGAP8, RANBP3L, SNRPA1, EPCAM, ATP5MG, CST3, AOC3, MTOR, ITPK1,
NEDD4L, FAM174B, PIGW, EFNA5, THEM4, SYNE4, HSD17B6, ATP5F1D, PTPMT1, RBPMS, SMOC2, SERINC5, KNDC1, ATIC, PDLIM2, SLC2A6, MPP2, FAM216A, IGFBP2, NFE2L3, TM7SF2, SPTBN2, ZNF385A, ATP6V1E2, HLA-DRA,
H4C15, DDX42, GPRIN2, CNKSR3, TMEM18, OCLN, ANAPC7, SMIM44, GAMT, METRN, CSAD, ABHD2, NTHL1, MTHFD1, MTG2, EIF2S3, COX7C, ATP11A, FKBP2, ZNF652, TMEM98, RAB26, FAN1, RAB40B, ALDH2,
TSPY4, RUVBL1, GBP4, OCIAD2, FNDC10, ANK3, EPHA6, FMR1NB, REPS2, EIF4A2, NUDT19, LOC102724560, TNS2, PRG2, MAFB, DDX43, RNF207, PHPT1, CPNE7, SRSF2, CD99, TIMM17B, NDRG2, MGST2, CCDC137,
SEPTIN5, MRPL12, CASP4, ABHD14A, MPP3, PLG, NPRL2, FAM237B, ATF5, RAD51AP1, NDUFB10, CNDP2, TBC1D3B, PTGFR, COL26A1, EID1, TMEM59L, PEX11G, SLC22A17, TNFRSF19, CTBP1, LGMN, APMAP, IDUA, RRS1,
MLLT1, ADAMTS1, CD9, C22orf39, FKBP9, SFXN4, NCOA1, HCFC1R1, PRSS8, TLE5, ARHGEF25, PRNP, STK33, NOP2, EME2, PLCG1, PHAF1, ANKDD1A, HES6, CYP46A1, SRSF8, SLC4A4, ACAA1, KCNN2, TMC6,
PKNOX2, WNT10B, NETO1, TAF15, ANXA6, FBXO44, NDUFB9, ARHGAP10, CNTNAP4, PRPF6, PLEKHD1, SPIN4, ATP1B3, DNLZ, PTMA, NLRP2, EFCAB12, GAGE13, ZBTB1, SACS, BID, ZNF629, ULBP3, SHROOM3, CENPM,
SMPD4, LY6E, NINJ1, RABEP2, TNFSF15, MSN, MAGED2, GASK1B, PLOD1, APP, PRSS58, VWF, GPC2, GLYAT, MSX1, STX2, SETD6, NAALADL2, CCDC169-SOHLH2, LGALS3BP, ECHDC3, ZNF883, UTRN, ANKRD29, PLA2G2F,
PRDX4, VASN, LGR4, MRPL13, ZNF703, EBF3, PDE4D, ADAMTS15, NPRL3, AHSA1, PGGHG, RASL10B, CHCHD10, QDPR, VPS35L, KLK2, NUDT8, AOC2, CCNG1, DGAT2, PDIA2, RGMB, PPFIBP2, ACIN1, GPT2,
HEXD, CCDC85C, HIGD2A, MBLAC2, ATPAF1, HSD11B2, ZNF354C, UQCC3, SELL, MCRIP2, NLGN4X, PLEKHH1, ST3GAL2, SRMS, PURA, DHFR, ACTL10, PRDX3, ALG13, NPHP3, HSPA12A, ACAD10, MTLN, APPL2, ZNF219,
VSIG10, DDR2, TSPAN3, ZBED11, CMBL, H2BW1, ELOB, SSBP3, SLC39A3, DHODH, GOT2, GTF2H2, GSPT2, HERC6, GPER1, ANTKMT, RPGRIP1L, SEPTIN3, NENF, PRSS27, AP1S3, MMP12, COPS9, GOLGA8A, RPS26,
TFAP4, EWSR1, F2R, PHGDH, MRPL54, SNTA1, PATZ1, ZNF248, LARS1, APOC1, LYPD8, TP53INP1, BCHE, INO80C, DGLUCY, CXCL16, GSTA1, MAOA, KCNH8, RMDN1, KRABD4, SLC22A10, TIMM13, MOCS2, JPT1,
CAPN3, ACOT2, EML3, TERF1, ISL2, ZNF485, ITFG2, PRAME, STXBP5L, ZNF552, PTRHD1, ZNF589, NEK6, NAP1L1
